Set: Pten KO mouse GSE25828 sample 1316
Species: Mus musculus
Database: Enrichr library Gene Perturbations from GEO
Study: GSE25828
Set type: genes differentially expressed after knockdown, knockout, mutation or overexpression of the named gene
Resource: http://www.ncbi.nlm.nih.gov/geo/

Up-regulated or higher (333):
Ldha, Cxcl17, Emc6, Sox17, Csnk2b, P4hb, Plin2, Uqcrh, Capzb, Asah1, U2af1, Eva1c, Cbx6, Eif5a, Aldoa, Slc25a5, Sat1, Tinagl1, Muc1, LOC100505027, Mal2, Anxa1, Csrp1, Gjb4, Tuft1,
Slc2a1, Rdh10, Nap1l1, St3gal4, Manf, Pam, Sprr2a1, Plac8, Dbi, Arhgdia, Vamp3, Nadk, Plekhs1, Rpl34, H2ac23, Amd1, Col4a1, Cxcl2, S100a11, Ran, Ak2, Cxcl1, Ca9, Flnb, Atp1b1,
Ube2c, Rps27a, Nop10, Cdk1, Gm4076, Dhx15, Ecm1, Cox6a1, Fat1, Hat1, Eif4h, Lce1h, Tma7, Loricrin, Nars1, Rps9, Krt19, Gm6756, Fam107b, Snx7, A130040M12Rik, Stt3b, Serpinb6b, H1f0, Sdcbp,
Tubb2a, Clu, Aqp1, Orm1, Col4a2, Gm3579, Cdk6, Rbp1, Acot7, Pcsk9, Srm, Abracl, Ca2, Spint2, Cd14, Acadl, Gipc2, Cp, Scara3, Atp5pf, Ddx3x, Tomm6, Morf4l1-ps1, Efhd2, Rplp0,
Colgalt1, Mmp7, Eif3f, Phlda1, Elovl5, Ubb-ps, Anln, Vdac2, Tagln2, Ctsc, Me1, Mrfap1, Igsf8, Galnt2, Pea15a, Tjp1, Mcfd2, Cd44, Anp32b, Rab32, Amfr, Gm10709, Ndufa12, Timm23, Igf2r,
Amotl2, Cd24a, Pgk1, Tns3, LOC100503055, Tmed2, Cpd, Tm4sf4, Dusp1, Cystm1, Calm2, Gm10269, Pfdn6, Cyba, F2rl1, Ier3, Kcnk1, Gm7334, Tram1, Stk24, Eif1, Ctnnb1, Rps21, Cdca8, Psmb4,
Anxa2, B3gnt3, Cldn7, Prss22, Alg8, Vdac1, Tgm1, Xbp1, Serp1, Vcp, Ndufs5, Epcam, Aplp2, Ccna2, E430024C06RIK, Krt6a, Cebpb, Prom1, Dmbt1, Slc35g1, Ccn1, Prc1, Aspa, Ambp, Fndc3b,
Cxcl3, Lrg1, Sod2, Cxcl5, LOC100504949, Prxl2a, Rpl11, Dad1, Pabpc4, Tubb5, Kpna2, Slc39a4, Banf1, 1200015M12Rik, Gpd2, Ramp3, Mrps12, Tipin, Dhcr24, Mtm1, Pdia3, Ctsh, Ccl20, Cldn2, Cct6a,
Rpl14, Kcnj11, Lbp, Gsto1, Nckap1, Rtn4, H6pd, Prdx3, Ube2d3, Tnfrsf12a, Sdcbp2, Rps8, Pbk, Chchd2, Plaur, Ceacam1, Acod1, Rpn2, Lcn2, Cs, Anxa3, Lpcat4, Cav2, Krt8, Pglyrp1,
Sprr2a2, Ssr2, Sec23b, Ube2s, Ifitm3, Icam1, Rbp4, Serpine1, Sftpd, Hspd1, Ppm1g, Lmnb1, Hhex, Dstn, Tdg, Cfi, Wfdc2, Tspan14, Rraga, Plscr1, Man1a, Stk25, Bicc1, Ank, Degs1,
Nuak2, Lbr, 1200016E24RIK, H2az1, Yrdc, Snhg6, Uchl3, Timm13, Fkbp1a, Gm9790, Filip1l, Apobec3, Rnf149, Cdh1, Larp1, Ccl2, Atp5mc3, Ifitm2, Litaf, Vars1, D17H6S56E-5, Rps6ka1, Hacd1, Sh3bgrl3, Ampd2,
Hnrnpab, Saraf, Ywhah, Saa3, Lgals3bp, Oaz1, Nptn, Dram1, Pde3b, Ctps1, Hp, Fbxl5, 3930401B19Rik, Chp1, Rgs16, Gpm6b, Calr, Clta, Tm4sf1, C3, Fos, Tmem176b, Atp6v0c, Cdc42, Trf,
Actb, Ndufc2, Tpm4, Tuba1b, Itgav, Lrrc59, BC094435, Krt23, Fstl1, Ap3s1, Gm12508, Gpx2, Tfrc, Csf3, Ltf, Eif3i, Man2a1, Rnh1, Susd6, Cebpd, Kcnn4, Psmb7, Hdac1, Psmb2, Dynlrb1,
Ak3, Pcna, Cnih1, Tmbim1, Eif4a1, Gm5526, Ppp2r1a, Hspa5

Down-regulated or lower (267):
2410006H16Rik Abhd2 Ackr3 ADSS Akr1b1 Akr1b8 Alcam Aldh3a1 Alox12e Ankrd1 Anxa4 Anxa8 Por Arhgef5 Arl4c Asns Atf4 Atox1 Axl Bcl2l15 Bex3 Bhlhe40 Bms1 Bst1 Bst2
Cadm1 Capg Capza2 Card10 Ccnd1 Ccnd2 Ccng1 Cct5 Cd9 Cdh2 Ckap2 Cldn4 Cldn6 Cnbp Col7a1 Comt Cox4i1 Cox6b2 Cox6c Cox7c Coxfa4 Cpe Cpsf1 Crip1 Crlf1
Ctla2a Ctla2b Ctsd Ctse Ctsl Ctxn1 Cyb5r3 Dbn1 Dctn3 Ddit4 Eef1a1 Eef1b2 Efemp1 Egln3 Eif3d Eif3e Eif3h Eif4b Emg1 Enc1 Eno1b Ephx1 Erdr1x Erh Ero1a
Errfi1 F2r Fabp5 Fam111a Fam120a Fbln2 Fdx1 Fkbp5 Fkbp8 Fn1 Foxg1 Fscn1 Fth1 Ftl1 Ftl2-ps Gars1 Gas5 Gja1 Gldc Glrx Glud1 Gm10268 Gm10335 Gm12191 Gm12481
Gm16374 Gm2710 GM3601 Gm5805 Gm6402 Gm8225 Gnai2 Gpr137b Gprc5b Gpx3 Gpx4 Gsta4 Gstp1 Gsr H2-L H2az2 H2bc13 H2bc4 Hcfc1r1 Hif1a Higd2a Hilpda Hmga1b Hmga2 Hmgb3
Hmgn1 Hmgn2-ps1 Hnrnpf Hspb1 Htra1 Dap Id1 Idh1 Igfbp4 Il11 Itga3 Itm2b Jund Klra18 Lamp1 Laptm4a Lgals1 LOC630855 Ly6a Ly6d Ly6e Maged1 Met Msln Msn
Mt1 Mt2 Mtfr1l Mtpn Myh9 Ndufb9 Neat1 Nfe2l2 Nfkbia Niban2 Nid1 Npc2 Odc1 Pabpc1 Paqr7 Pcbp2 Pdcd6 Pebp1 Pfn1 Pkm Plec Plekhg4 Polr2l Ppa1 Ppbp
Ppia Prdx2 Prelid1 Prl2c3 Prps2 Cap1 Psma2 Ptma Ptms Pttg1 Pycr2 Rab11fip5 Rab18 Rab34 Rhou Rpl10a Rpl12 Rpl13 Rpl13a Rpl15 Rpl17 Rpl17-ps10 Rpl18a Rpl22l1 Rpl23a
Rpl27a Rpl28 Rpl3 Rpl31-ps12 Rpl32 Rpl37rt Rpl39 Rpl4 Rpl7 Rpl8 Rpl9 Rps12 Rps14 Rps15 Rps17 Rps18 Rps18-ps6 Rps2 Rps23 Rps26 Rps29 Rps3 Rps3a1 Rps4x Rps7
Rpsa Rrm2 S100a10 S100a6 Scpep1 Sdc1 Selenow Serpinb6a Serpine2 Shisa5 Slc3a2 Slc6a6 Slpi Snrpg Sox4 Sphk1 Sqstm1 Srsf5 Stard10 Stmn1 Tars1 Tceal9 Thbd Tmsb4x Tpi1
Trp53inp1 Tsc22d1 Tspan8 Tspo Tuba1a Tusc3 Twf1 Ubc Uba52 Ucp2 Ugdh Ugt1a10 Vamp8 Vim Wnk1 Wnt7b Ywhaq
